Organism: Homo sapiens
Source: Harmonizome dataset CMAP Signatures of Differentially Expressed Genes for Small Molecules
Set type: small molecule perturbation
Association: gene-small molecule associations by differential expression of gene following small molecule perturbation
Measurement: gene expression by microarray

Increased expression (99):
AMT, RGS5, TTC12, CCDC28A, MLLT3, ZBTB3, IL33, RALGPS1, NR2E3, NNMT, CA5B, SLIT1, H3C10, FAM149B1, RALGPS2, ATXN1, MTM1, RUNX1, SERPINI1, RUNDC3A, ALDH6A1, IKZF1, PAIP2B, ABCA1, TAPBP,
DSC2, PLD1, REEP2, HBP1, PROZ, TM4SF4, PDE4D, TCF7L2, SPSB3, TUBBP5, VCX2, WSB1, NRF1, RPS6KA5, ZNF407, FEZ1, MCF2L, DKFZP434C153, TMEFF1, YPEL1, IL6ST, H2BC4, IBA57, PLSCR4, BLTP1,
EDRF1, MT1HL1, SLC49A3, PPIL2, GUSBP3, TSGA10, ZBTB20, ACTN2, H2BC8, H2AC11, MT1H, SH3PXD2A, SELENOP, HNRNPD, CROCCP3, TFPI, PRKG1, PDE4DIP, RND1, MEGF9, GRM7, CCNG2, CD53, CLBA1, ATP8A1,
GTPBP1, PTCH1, GZMK, MCTP1, SPACA9, TSPAN12, H1-6, H2BC21, GAB1, H3C2, PIM1, STON1, CNOT9, KCNH2, LRRFIP1, PVRIG, MAN1A2, TTLL3, ARL14, KLHL24, ITGA2, PSG9, H2AC25, MTHFR

Decreased expression (99):
- ACTG2 (actin gamma 2, smooth muscle)
- AEN (apoptosis enhancing nuclease)
- ARHGEF16 (Rho guanine nucleotide exchange factor 16)
- ARMCX2 (armadillo repeat containing X-linked 2)
- BMP4 (bone morphogenetic protein 4)
- CAPN5 (calpain 5)
- CCDC86 (coiled-coil domain containing 86)
- CD82 (CD82 molecule)
- CDC25A (cell division cycle 25A)
- CDC42EP1 (CDC42 effector protein 1)
- CDK3 (cyclin dependent kinase 3)
- CFAP45 (cilia and flagella associated protein 45)
- COA7 (cytochrome c oxidase assembly factor 7)
- COBL (cordon-bleu WH2 repeat protein)
- CPEB1 (cytoplasmic polyadenylation element binding protein 1)
- CSF1R (colony stimulating factor 1 receptor)
- CWF19L1 (CWF19 like cell cycle control factor 1)
- CXCL1 (C-X-C motif chemokine ligand 1)
- CXCL8 (C-X-C motif chemokine ligand 8)
- CYP27B1 (cytochrome P450 family 27 subfamily B member 1)
- DBNDD1 (dysbindin domain containing 1)
- DDN (dendrin)
- DPH2 (diphthamide biosynthesis 2)
- FBRS (fibrosin)
- FGFBP1 (fibroblast growth factor binding protein 1)
- FZD8 (frizzled class receptor 8)
- GBX2 (gastrulation brain homeobox 2)
- GFOD1 (Gfo/Idh/MocA-like oxidoreductase domain containing 1)
- GPR39 (G protein-coupled receptor 39)
- GRWD1 (glutamate rich WD repeat containing 1)
- HAS2 (hyaluronan synthase 2)
- HOXC5 (homeobox C5)
- HSPA1L (heat shock protein family A (Hsp70) member 1 like)
- IDI2-AS1 (IDI2 antisense RNA 1)
- IL12A (interleukin 12A)
- IL17RB (interleukin 17 receptor B)
- IL4R (interleukin 4 receptor)
- LINC00597 (long independently transcribed non-coding RNA 597)
- LRRC61 (leucine rich repeat containing 61)
- LYPD1 (LY6/PLAUR domain containing 1)
- LYPLA2P1 (LYPLA2 pseudogene 1)
- MCM10 (minichromosome maintenance 10 replication initiation factor)
- MFHAS1 (multifunctional ROCO family signaling regulator 1)
- NDP (norrin cystine knot growth factor NDP)
- NOP2 (NOP2 nucleolar protein)
- NT5M (5',3'-nucleotidase, mitochondrial)
- OPA3 (outer mitochondrial membrane lipid metabolism regulator OPA3)
- P2RY2 (purinergic receptor P2Y2)
- PALMD (palmdelphin)
- PDLIM2 (PDZ and LIM domain 2)
- PEX26 (peroxisomal biogenesis factor 26)
- PHLDA3 (pleckstrin homology like domain family A member 3)
- PLA1A (phospholipase A1 member A)
- PODXL2 (podocalyxin like 2)
- POLM (DNA polymerase mu)
- PPAN (peter pan homolog)
- PPRC1 (PPARG related coactivator 1)
- PPT2 (palmitoyl-protein thioesterase 2)
- PRELID3A (PRELI domain containing 3A)
- PRR5 (proline rich 5)
- PRR7 (proline rich 7, synaptic)
- PSMD3 (proteasome 26S subunit, non-ATPase 3)
- PTGER2 (prostaglandin E receptor 2)
- PUS1 (pseudouridine synthase 1)
- PYCR1 (pyrroline-5-carboxylate reductase 1)
- RAB11FIP3 (RAB11 family interacting protein 3)
- RAB3IL1 (RAB3A interacting protein like 1)
- RPP25 (ribonuclease P/MRP subunit p25)
- RRP1 (ribosomal RNA processing 1)
- RRP9 (ribosomal RNA processing 9, U3 small nucleolar RNA binding protein)
- RRS1 (regulator of ribosome synthesis 1)
- SERPINH1 (serpin family H member 1)
- SH3TC1 (SH3 domain and tetratricopeptide repeats 1)
- SLC1A3 (solute carrier family 1 member 3)
- SLC22A14 (solute carrier family 22 member 14)
- SLC37A1 (solute carrier family 37 member 1)
- SLC39A7 (solute carrier family 39 member 7)
- SMYD5 (SMYD family member 5)
- SPHK1 (sphingosine kinase 1)
- SPRYD7 (SPRY domain containing 7)
- SUV39H2 (SUV39H2 histone lysine methyltransferase)
- TAB1 (TGF-beta activated kinase 1 (MAP3K7) binding protein 1)
- THOP1 (thimet oligopeptidase 1)
- TNFSF12 (TNF superfamily member 12)
- TNFSF9 (TNF superfamily member 9)
- TRAF2 (TNF receptor associated factor 2)
- TRIM16 (tripartite motif containing 16)
- TRPM2 (transient receptor potential cation channel subfamily M member 2)
- TUBB2B (tubulin beta 2B class IIb)
- UBL4A (ubiquitin like 4A)
- URB2 (URB2 ribosome biogenesis homolog)
- WDR4 (WDR4 tRNA N7-guanosine methyltransferase non-catalytic subunit)
- WNT10B (Wnt family member 10B)
- WNT16 (Wnt family member 16)
- XRCC3 (X-ray repair cross complementing 3)
- YY2 (YY2 transcription factor)
- ZC3H12A (zinc finger CCCH-type containing 12A)
- ZHX2 (zinc fingers and homeoboxes 2)
- ZNF573 (zinc finger protein 573)

Set: LY-294002-4460
